# CPD001 PC3 24H-paclitaxel-10.0

Organism: Homo sapiens
Source: Enrichr library LINCS L1000 Chem Pert
Set type: genes differentially expressed after treatment with a drug or compound
Resource: https://clue.io/

Up-regulated or higher (48):
ABR, AKR1B1, ALDH9A1, ALDOA, APEH, ARHGEF6, ARRB2, ASGR2, ATF7IP, ATP1A1, ATP2A3, BBS7, BIRC5, CASP1, CCHCR1, CD3E, CDC14B, CHD7, CLEC1B, CMAS, DDX19A, DENR, DPT, EI24, EMC7,
FAM149B1, FANCC, GAPDH, GOSR1, GTSE1, HCG4, IMPG1, KDELR2, KLF3-AS1, NABP2, NR3C1, NUP188, P4HA2, PHKB, PTBP2, SGF29, ST7, TAX1BP1, XK, ZSCAN12, ZYX, ZZEF1, ZZZ3

Down-regulated or lower (42):
AASS, ADGRE3, AGGF1, ANK2, ASIC3, ASS1, ATP6V1D, CAB39, CDKN1A, CES2, CHRNA4, CLDN11, CRB1, CTRL, DUSP3, EPS15, FOLH1, GNAS, HHLA1, HLCS, HYAL4, IER3IP1, IKBKE, IL13RA1, IPO13,
KNG1, LSR, NCK2, PLSCR1, PPAN, PURA, RECK, RUVBL1, SLC25A46, TAF1D, ZNF783, ZNHIT2, ZNHIT6, ZWILCH, ZWINT, ZXDB, ZXDC
